Set: CRCGN015_MCF10A.WT.HP_24H:F17
Species: Homo sapiens
Database: Harmonizome dataset Carcinogenome Chemical Perturbation Carcinogenicity Signatures
Description: oxymetholone 33.99 um perturbation at 24 h in MCF10A.WT.HP (Carcinogenome)
Set type: small molecule perturbation
Association: gene-small molecule perturbation associations by differential expression of gene following small molecule perturbation
Measurement: gene expression by L1000 assay

Increased expression (121):
- TXNRD1 (thioredoxin reductase 1)
- HMOX1 (heme oxygenase 1)
- SERPINE1 (serpin family E member 1)
- UGDH (UDP-glucose 6-dehydrogenase)
- CTSL (cathepsin L)
- GLRX (glutaredoxin)
- SQSTM1 (sequestosome 1)
- ADRB2 (adrenoceptor beta 2)
- FAH (fumarylacetoacetate hydrolase)
- GCLM (glutamate-cysteine ligase modifier subunit)
- WIF1 (Wnt inhibitory factor 1)
- DDX10 (DEAD-box helicase 10)
- SLC7A11 (solute carrier family 7 member 11)
- POLD4 (DNA polymerase delta 4, accessory subunit)
- MLLT11 (MLLT11 transcription factor 7 cofactor)
- NUCB2 (nucleobindin 2)
- TSEN2 (tRNA splicing endonuclease subunit 2)
- CBR1 (carbonyl reductase 1)
- AGR2 (anterior gradient 2, protein disulphide isomerase family member)
- PHGDH (phosphoglycerate dehydrogenase)
- AKR1C3 (aldo-keto reductase family 1 member C3)
- SPAG4 (sperm associated antigen 4)
- NQO1 (NAD(P)H quinone dehydrogenase 1)
- FAM114A1 (family with sequence similarity 114 member A1)
- LRP10 (LDL receptor related protein 10)
- SQOR (sulfide quinone oxidoreductase)
- TGFBI (transforming growth factor beta induced)
- AKR1C1 (aldo-keto reductase family 1 member C1)
- HBA1 (hemoglobin subunit alpha 1)
- FOSL1 (FOS like 1, AP-1 transcription factor subunit)
- ETFB (electron transfer flavoprotein subunit beta)
- ABCB6 (ATP binding cassette subfamily B member 6 (LAN blood group))
- CDK5RAP2 (CDK5 regulatory subunit associated protein 2)
- FHL2 (four and a half LIM domains 2)
- KDM5D (lysine demethylase 5D)
- ST3GAL5 (ST3 beta-galactoside alpha-2,3-sialyltransferase 5)
- KEAP1 (kelch like ECH associated protein 1)
- PRAF2 (PRA1 domain family member 2)
- TUBB6 (tubulin beta 6 class V)
- ABCC2 (ATP binding cassette subfamily C member 2)
- GCLC (glutamate-cysteine ligase catalytic subunit)
- USP9Y (ubiquitin specific peptidase 9 Y-linked)
- CCND1 (cyclin D1)
- TNFRSF1A (TNF receptor superfamily member 1A)
- EIF1AY (eukaryotic translation initiation factor 1A Y-linked)
- DUSP4 (dual specificity phosphatase 4)
- GMPPA (GDP-mannose pyrophosphorylase A)
- PRDX1 (peroxiredoxin 1)
- ADAMTS1 (ADAM metallopeptidase with thrombospondin type 1 motif 1)
- LOC124907782 (dual specificity protein phosphatase 22)
- ELL2 (elongation factor for RNA polymerase II 2)
- GPX2 (glutathione peroxidase 2)
- SLC20A1 (solute carrier family 20 member 1)
- UCHL1 (ubiquitin C-terminal hydrolase L1)
- CAPRIN2 (caprin family member 2)
- CLTC (clathrin heavy chain)
- ALDH3A1 (aldehyde dehydrogenase 3 family member A1)
- PFN2 (profilin 2)
- ASPSCR1 (ASPSCR1 tether for SLC2A4, UBX domain containing)
- CYP4F11 (cytochrome P450 family 4 subfamily F member 11)
- P4HA2 (prolyl 4-hydroxylase subunit alpha 2)
- CLIP4 (CAP-Gly domain containing linker protein family member 4)
- COPS7A (COP9 signalosome subunit 7A)
- RAP1GAP (RAP1 GTPase activating protein)
- ALAS1 (5'-aminolevulinate synthase 1)
- BHMT2 (betaine--homocysteine S-methyltransferase 2)
- CALU (calumenin)
- GARS1 (glycyl-tRNA synthetase 1)
- TSKU (tsukushi, small leucine rich proteoglycan)
- TALDO1 (transaldolase 1)
- IL21R (interleukin 21 receptor)
- CEMIP2 (cell migration inducing hyaluronidase 2)
- MKNK1 (MAPK interacting serine/threonine kinase 1)
- SLC2A10 (solute carrier family 2 member 10)
- PPARG (peroxisome proliferator activated receptor gamma)
- CHMP6 (charged multivesicular body protein 6)
- MALT1 (MALT1 paracaspase)
- FPGS (folylpolyglutamate synthase)
- F8A2 (coagulation factor VIII associated 2)
- GZMH (granzyme H)
- GFPT1 (glutamine--fructose-6-phosphate transaminase 1)
- RHOC (ras homolog family member C)
- DDX3Y (DEAD-box helicase 3 Y-linked)
- KDELR1 (KDEL endoplasmic reticulum protein retention receptor 1)
- ECI2 (enoyl-CoA delta isomerase 2)
- AKR1A1 (aldo-keto reductase family 1 member A1)
- STUB1 (STIP1 homology and U-box containing protein 1)
- CES1 (carboxylesterase 1)
- STXBP1 (syntaxin binding protein 1)
- DRAP1 (DR1 associated protein 1)
- ODAM (odontogenic, ameloblast associated)
- VOPP1 (VOPP1 WW domain binding protein)
- RRAGA (Ras related GTP binding A)
- ICAM3 (intercellular adhesion molecule 3)
- PROCR (protein C receptor)
- WIPI1 (WD repeat domain, phosphoinositide interacting 1)
- TUBG2 (tubulin gamma 2)
- DKK1 (dickkopf Wnt signaling pathway inhibitor 1)
- PCK2 (phosphoenolpyruvate carboxykinase 2, mitochondrial)
- TM4SF1 (transmembrane 4 L six family member 1)
- ABHD4 (abhydrolase domain containing 4, N-acyl phospholipase B)
- GFOD1 (Gfo/Idh/MocA-like oxidoreductase domain containing 1)
- FAM50A (family with sequence similarity 50 member A)
- EPHX1 (epoxide hydrolase 1)
- UAP1 (UDP-N-acetylglucosamine pyrophosphorylase 1)
- TRAF1 (TNF receptor associated factor 1)
- DCBLD2 (discoidin, CUB and LCCL domain containing 2)
- ARHGEF2 (Rho/Rac guanine nucleotide exchange factor 2)
- HSPA5 (heat shock protein family A (Hsp70) member 5)
- SH2D2A (SH2 domain containing 2A)
- ANO10 (anoctamin 10)
- SLC75A1 (solute carrier family 75 member 1)
- DNAJB2 (DnaJ heat shock protein family (Hsp40) member B2)
- EPN2 (epsin 2)
- ARCN1 (archain 1 coat protein complex I subunit delta)
- SMARCAL1 (SNF2 related chromatin remodeling annealing helicase 1)
- SLC67A1 (solute carrier family 67 member 1)
- STC2 (stanniocalcin 2)
- UBL4A (ubiquitin like 4A)
- LAGE3 (L antigen family member 3)
- RABAC1 (Rab acceptor 1)

Decreased expression (147):
CCNB2 WASHC4 NUSAP1 UBE2C KIF20A PRR15L CDK4 ADI1 STMN1 CDK1 NCAPD2 OIP5 CDCA8 PSRC1 CPSF4 BIRC5 TOP2A UFM1 CD320 ATG3 LBR DCK CCNB1 PLK1 ASPM
CDC20 PPP1CC YKT6 PRKAR2B CCNA2 CDC25B DNAJA3 CYCS FOS FOXM1 NUP88 IFT22 TSFM ITGAE EIF2B1 RNF138 PTTG1 TMPO NOTCH1 PIMREG ANKRD55 KIF14 NEK2 MAD2L1 HMGB2
DDB2 CD58 EEF1AKMT3 GLI1 NDC80 NLRP4 PARPBP HMMR CDKN1B HOXC6 KIF4A GTF2A2 MYBL2 SLC35A5 PNRC2 CENPA TAF9 DNMT3L CIAPIN1 PSME2 MTA2 SMC1A FXYD6-FXYD2 TTYH1 HADH
C1QBP TROAP PLEKHF2 CAPN1 PSMB10 CDC25C NT5DC2 SLC8B1 WDR45B CDC23 ZMYM1 CEBPD AGL SHROOM2 EZH2 P2RX1 LAMP5 GDF15 MRPL49 PBK BUB1B PELI1 PPM1D EHF HOXB2
SCTR SINHCAF GDPD2 TSPAN12 TMEM209 KDM3B NEMP1 SMNDC1 CTRL KNTC1 UBXN8 ZNF35 CD163L1 CTDSP2 COQ7 NCAPG2 HERC2 ADRA2A TYRO3 DNM1 KIF11 SNX2 CKS1B RACGAP1 MEPCE
NR0B2 KDM6A VAV3 NUDT21 PRKAB1 DLK1 PPP2R3C METTL1 MMP11 SCYL3 NDUFS3 SHPK LRRC31 CS FANCE ABCB7 ARID4B PAFAH1B3 BARD1 PTPN18 POLE PPP4R3B
